Organism: Homo sapiens
Source: Enrichr library RNAseq Automatic GEO Signatures Human
Set type: genes differentially expressed between conditions of a GEO RNA-seq study

Up-regulated or higher (250):
APOBEC3B, SEL1L3, UGP2, MYO5C, DOP1B, CDX1, SDC2, LIMCH1, CDC50B, SLIT2, PPM1H, CAV1, PRKCH, CCDC141, PKP2, SLC7A7, INHBE, NEFM, FAM131B, ESRP1, VIL1, MICAL2, NIPA1, BEND7, MYO6,
SLC25A4, CD9, SCG5, CHST9, RPS6KA2, FGF4, SYNJ2, CREB5, LAMC2, CRABP1, GCH1, CCN1, UNC45B, PM20D2, TM7SF3, FREM2, DBNDD2, SPATA16, TBXT, NEFL, GAD1, PLAC9, LMO7, SLC46A1, NUAK2,
CLDN7, SNTB1, CYBRD1, ADD2, SCNN1A, LCP1, GPR83, FGF2, ATXN3, UCHL1, TAC1, FLNB, TNIK, SVIP, RAB17, CLDN11, ARL4C, TMEM154, PAQR5, HIVEP2, PAWR, CALD1, PYGL, NIBAN1, NFASC,
LYPD1, RIMS4, RHPN2, SYT1, CYFIP2, SHLD2P3, OCIAD2, CDH1, MLPH, GMPR, ASTN1, CSRP1, TJP2, CD200, SAMD12, PTK2B, WARS1, SHLD2P1, MAP2, SYNGR2, DDAH1, GAL, ANKRD1, CAV2, RAB3IP,
ACTC1, GLB1L2, ABHD12B, ABCG2, PCGF5, PTCHD1, MTARC1, NLGN4X, MACC1, NCR3LG1, CCN2, SORBS1, ANXA9, SPAG1, CD177, ELOVL7, ITGA6, GFRA1, OCLN, TMSB4Y, PATJ, HOOK1, ADCY2, PPL, HSPA4L,
SERPINE1, RTN3, MARCHF4, TPD52, GSTT2B, SMPDL3B, MACF1, ARAP2, TFAP2A, LRATD2, TSPAN2, MBP, GABRB3, MOCOS, TGFA, AGPAT3, UBE2J1, HTR7, THBS1, IGFBP3, PARD3B, ENTREP1, NPPB, EPCAM, MYEF2,
CHRM5, TAGLN, ANKRD18CP, SLCO4C1, VGLL3, SAMD4A, KRT8, DOCK9, RAB25, ACTG2, TFPI2, HSPB8, GLIPR1, CDC42EP3, GRHL3, CGN, KRT18, NFE2L3, CHRDL1, MAL2, MAGI1, CLDN6, NUP210, MYL7, CRB3,
SH3GL2, STC2, KCND2, ACTA1, SLC7A11, DKK4, FAM221A, SLC48A1, ENPP4, LPL, MAP7, PGM5, NODAL, SLC27A2, NTNG1, THBS2, TNFRSF10A, GLDC, CTD-2311M21.2, PTHLH, PERP, GRHL2, PRKAA2, SYT4, C1orf226,
RAB6B, GATM, ICA1, MUC3A, RNF19A, ENPEP, DMD, KIAA0319, DCLK1, SERTAD4, IFFO2, PARP9, CLDN4, ANXA1, PROM1, RGS16, MDFIC, RBM47, CCDC88C, RNF182, AMOTL2, RAB38, SLC43A3, ARFGEF3, SLC2A3,
NEDD4L, PAK6, NRIP3, PLAC8, ANXA3, TES, TMTC1, CLDN1, ANXA8, VAT1L, BRINP2, ENO2, SLC30A2, IDS, KITLG, PLEKHH1, LOXL3, TUBA4A, CYB5A, COL4A4, GALNT3, CDCP1, ATP12A, GPR37, C2orf15

Down-regulated or lower (250):
MPPED2, ZNF318, COLEC11, OAS3, LIX1L, ANGPTL2, KCNQ5, NOG, HOXB4, PDZRN3, DZIP1L, NRG2, TMSB15B, BAG3, AZIN2, CYGB, RASSF10, HS3ST3B1, PDK4, NAGA, RASL12, FEZ1, ANKS1B, COL6A5, ST8SIA1,
CD248, KLF1, ALPK2, PSKH2, NTRK1, HECW2, IRX5, CRHBP, ACOX3, PITX3, PCDHGB4, SCMH1, GDF3, LEFTY2, MCCC1, SVEP1, CYP27A1, DTX1, PAG1, COL5A2, CISH, PTH1R, IGF2, MAF, GATA4,
ANKH, HLX, EDNRA, ARK2C, PCDHB5, CD34, LDB2, SLPI, RCBTB2, LRRC32, ARHGAP24, HRH2, B3GNT5, PCDHA10, MLLT3, MIR9-1HG, DISP3, SRC, KLHL1, KLF15, ETV6, PRR16, CCNG2, EHBP1L1, ZNF395,
KDM6B, BCL6B, NRP2, MAMLD1, PLEKHA6, PGF, PRSS35, MAN1A1, DGKB, MESP2, HOXB3, CCDC34, ROR1, SIX2, RHOBTB3, NTN4, EFCAB8, CDH11, NT5DC3, SEZ6, SLC6A1, SLC9A5, HOXB2, TMEM86A, GNG2,
MRAS, KALRN, NBPF9, ODF2, LDLRAD4, KCTD1, MFAP4, RFX2, RP11-415I12.2, PDE10A, OAS1, PCDH17, SMAD6, DPPA3, MXRA5, ARHGEF6, PENK, SMAD9, PBX3, GLI3, PKM, SH2D4B, F2RL2, SEMA6D, MAGI3,
FRMPD2, PITX2, TRPV2, PEG10, BMP4, SHISA2, C11orf96, CDK15, ELMO1, POSTN, KLHL6, KCNJ12, PRDM6, FOXF1, ADAMTS12, PPARGC1B, ACVRL1, BRINP1, TMOD1, HOXB8, METRN, NFIB, COL5A1, CYP26B1, HOXB6,
CRB2, KCNN3, PIK3R1, COL6A6, STOM, ADGRF4, COL27A1, ARHGEF25, LAMA2, HS3ST3A1, ANPEP, ZNF502, STAC2, ZAP70, LPGAT1, FNDC5, NBPF8, HIC1, CGNL1, TBX18, PKNOX2, CHSY1, LEFTY1, STARD9, TMEM132C,
FAM89A, CNTFR, ANXA6, FMOD, TBX20, SNHG33, ZNF521, ADAMTS9, CNGA3, FZD7, TENM2, ADORA2A, ANGPT2, GRM2, SALL1, ABTB2, KCNH5, COL23A1, DCHS1, NCAM1, CDH22, MTCL3, SH3PXD2A, C7, STC1,
APBB1, ITGA8, RPH3A, CDH12, SETBP1, RIMBP2, PURA, LZTS1, RHBG, PKDCC, BCAR3, HAND1, ITGA4, GAL3ST4, LPAR4, DOK6, ADGRA2, PLCL1, FIBIN, C14orf132, EPHB2, FBN1, MXI1, SPACA6, SHISA6,
CCDC78, CTSF, GYPB, ANTXR2, INSRR, GPRIN3, EMILIN1, MTCL2, SLC36A1, DOK4, GYPA, EDA, PLXNA2, MEIS2, EHHADH, ISM1, SHOX2, FOXN4, CD99, ALDH6A1, ITGA5, LGR4, SRGAP3, APLNR, HAND2

Gene list: H1 Snai1 Deletion Day2 GSE134911 1
Study: GSE134911
